Experiment: MYC OE MOUSE GSE27159 CREEDSID GENE 1273 UP
Species: Mus musculus (genes given as human orthologs)
Database: ChEA3 benchmark signatures
Content: genes that go up after a single transcription factor is knocked out, knocked down or overexpressed (GEO study)

Genes (342):
AARD AASS ABI3BP ACKR3 ACP3 ACTG2 ADAMTSL4 ADRB2 AGT AKAP12 ALDH1L2 ALPL AMHR2 ANG ANGPT1 ANGPTL4 ANKRD29 ANXA8 AOC3 AQP1 AQP5 ARRDC3 ASB4 ASB5 ASF1B
ASPN ATOH8 ATP10D AVIL B3GNT9 BDKRB1 BGN BMP2 BPIFC BRINP3 BST2 C3 CALHM5 CAMK2N2 CAP2 CASP1 CAV1 CBR3 CC2D1A CCDC80 CCK CCL2 CCL5 CCL7 CCN2
CCN5 CD14 CD24 CD302 CD34 CDS1 CDSN CEBPD CELF4 CGREF1 CHRDL1 CILP CLCF1 CNN1 COL1A2 COPZ2 CP CPNE8 CRABP2 CREB3L1 CRLF1 CSRP2 CTXN3 CXCL1 CXCL10
CXCL12 CXCL5 CXCL9 DAP DCAF15 DCLK1 DHX58 DIO2 DKK2 DMRTA2 DNAJA2 DNAJB1 DNMT3L DRAM1 DTX3L DUSP1 DYNAP ECE1 ECM1 EFNA1 EHD3 EMILIN2 EMP2 EPGN EVA1A
EVI2A FADS6 FAM114A1 FAM50A FBLN7 FBXO17 FBXO2 FEZF1 FGF7 FMO1 FMOD FOXF1 FST FUOM FXYD5 GAP43 GATM GBP2 GBP3 GBP6 GBP7 GCDH GDF5 GDNF GEM
GET3 GFPT2 GJB3 GLDC GLIS3 GNG11 GPR153 GRK5 GSTM2 HACD4 HGF HIGD1C HOXD9 HS3ST3A1 HSPB1 HSPB6 HSPB8 ID2 ID3 IER2 IFI27 IFI44 IFIT1 IFIT3 IGFBP2
IGFBP4 IGFBP7 IL11 IL6 IRF7 IRF9 ISG15 ITFG1 JUNB KCNE4 KCTD8 KDELR3 LCN2 LDHB LGALS3 LGALS3BP LGI2 LMO1 LONRF3 LOX LPAR3 LRRC75B LRRC8E LYPD6 LYPD6B
MAL2 MAN2B1 MANBA MASP1 MCUB MEDAG MFRP MGP MGST1 MLF1 MME MMP14 MMP2 MMP3 MPO MREG MT2A MUSTN1 MYB MYLK3 NETO2 NFIL3 NFKBIZ NLRC5 NPR3
NPY NR4A1 NRN1 OASL ORC6 OSR1 P2RX7 P4HA2 PAK3 PARM1 PARP9 PDE3B PDE4B PDE8A PDGFRA PDLIM4 PDPN PDZRN4 PERP PHKB PHYH PKN1 PLA2G4A PLA2G5 PLAC8
PLPP3 PLSCR4 PON3 PPBP PPP1R3C PRDX2 PREX1 PRG4 PRKCA PRR16 PRR5L PRRX2 PRSS35 PSMB8 PSMB9 PTGS1 PTPN22 PTPRF PTX3 PXYLP1 QPCT RAB30 RAB32 RAD23A RAMP1
RAMP2 RAMP3 RANBP3L RASL12 RBM20 RELN REM2 RETREG1 RGS17 RGS2 RGS4 RHOJ RNASE4 RNASEH2A RND1 RNF125 RNF180 RORB RSAD2 RTP4 S100A1 S100A13 S100A3 S100A4 SAA3P
SAMD9L SCARA5 SELENOM SELENOP SEMA4F SERPINE1 SERPING1 SFMBT2 SFRP2 SHOX2 SLC16A2 SLC1A3 SLC2A13 SLC41A2 SLPI SMAD6 SMOC2 SNED1 SNX7 SOCS2 SOD3 SOHLH1 SOX2 SPHK1 SPON2
SPRY3 SRPX2 STAC2 SUSD1 SYBU SYT13 SYTL2 TAC1 TAFA2 TENT5A THY1 TIMP3 TLR2 TMC6 TMEM190 TMEM45A TNFAIP6 TNN TNXB TPH2 TRABD2B TRMT1 TSPAN12 TST TTC39C
TTPA TUBB2A UBL4A URAHP USP18 VAMP8 VDR VGLL3 VPS35 WDR83 WDR83OS WNT5B XAF1 XDH ZBP1 ZDHHC14 ZSWIM4
